Organism: Homo sapiens
Source: Enrichr library LINCS L1000 Chem Pert
Set type: genes differentially expressed after treatment with a drug or compound
Resource: https://clue.io/

Up-regulated or higher (57):
- AHNAK (AHNAK nucleoprotein)
- BCL6 (BCL6 transcription repressor)
- CCNG2 (cyclin G2)
- CD55 (CD55 molecule (Cromer blood group))
- CD9 (CD9 molecule)
- DNAJC12 (DnaJ heat shock protein family (Hsp40) member C12)
- DUSP4 (dual specificity phosphatase 4)
- ENGASE (endo-beta-N-acetylglucosaminidase)
- ERBB3 (erb-b2 receptor tyrosine kinase 3)
- F2RL1 (F2R like trypsin receptor 1)
- GALNT7 (polypeptide N-acetylgalactosaminyltransferase 7)
- GARRE1 (granule associated Rac and RHOG effector 1)
- GDF15 (growth differentiation factor 15)
- GMPR (guanosine monophosphate reductase)
- GRB7 (growth factor receptor bound protein 7)
- H2AC6 (H2A clustered histone 6)
- H2BC5 (H2B clustered histone 5)
- HBD (hemoglobin subunit delta)
- HBP1 (HMG-box transcription factor 1)
- HERPUD1 (homocysteine inducible ER protein with ubiquitin like domain 1)
- HNRNPA1 (heterogeneous nuclear ribonucleoprotein A1)
- HNRNPDL (heterogeneous nuclear ribonucleoprotein D like)
- KDM3A (lysine demethylase 3A)
- KLHDC2 (kelch domain containing 2)
- LXN (latexin)
- MBNL2 (muscleblind like splicing regulator 2)
- MBTPS1 (membrane bound transcription factor peptidase, site 1)
- MN1 (MN1 proto-oncogene, transcriptional regulator)
- MTSS1 (MTSS I-BAR domain containing 1)
- MTUS1 (microtubule associated scaffold protein 1)
- MVP (major vault protein)
- N4BP2L1 (NEDD4 binding protein 2 like 1)
- NDRG1 (N-myc downstream regulated 1)
- PAN2 (poly(A) specific ribonuclease subunit PAN2)
- PCMTD2 (protein-L-isoaspartate (D-aspartate) O-methyltransferase domain containing 2)
- PHLDA1 (pleckstrin homology like domain family A member 1)
- PLAGL1 (PLAG1 like zinc finger 1)
- PLIN2 (perilipin 2)
- PRKCH (protein kinase C eta)
- PTPN12 (protein tyrosine phosphatase non-receptor type 12)
- RAB40B (RAB40B, member RAS oncogene family)
- RAP1GAP (RAP1 GTPase activating protein)
- RGS10 (regulator of G protein signaling 10)
- RTN2 (reticulon 2)
- SERPINB1 (serpin family B member 1)
- SOS2 (SOS Ras/Rho guanine nucleotide exchange factor 2)
- SPARC (secreted protein acidic and cysteine rich)
- TFPI (tissue factor pathway inhibitor)
- TGIF1 (TGFB induced factor homeobox 1)
- TM4SF1 (transmembrane 4 L six family member 1)
- TMEM255A (transmembrane protein 255A)
- TRAF5 (TNF receptor associated factor 5)
- TSC22D1 (TSC22 domain family member 1)
- WASHC4 (WASH complex subunit 4)
- ZNF12 (zinc finger protein 12)
- ZNF277 (zinc finger protein 277)
- ZNF451 (zinc finger protein 451)

Down-regulated or lower (61):
RNF167, VTCN1, CDC42, SKP2, PPIF, DHCR7, CCNA2, CHAC1, LMO4, SERPINA1, IGL, SPARCL1, NFATC3, HLA-DQB1, CASP10, LPL, PPIC, CDC25A, LMO3, CLPTM1, SLPI, GJA1, LAMP3, FAS, BIRC5,
POSTN, NAT1, DHCR24, ARPC5L, ADH1B, AURKB, IL1R2, PBX3, CXADR, HACD3, H2AZ2, SPP1, VLDLR, ATF5, CD24, B4GALT5, MYBL2, GABBR2, FRZB, FABP4, IGKV1-5, SULF1, GPX3, TUBB4B, SNAP25,
IL1RN, RRM2, RXRA, SCD, IFIT5, LTF, MMP7, YKT6, RCAN2, HLA-DQA1, PSAT1

Set: LJP005 SKBR3 24H-buparlisib-0.37
